# NES144 Changed Genes In Cerebellum Of 10 Mon A39 HD Mice GSE3248

Organism: Mus musculus
Source: Enrichr library HDSigDB Mouse 2021
Set type: gene signatures collected for Huntington's disease research
Resource: https://www.hdinhd.org/

Genes (46):
Ctss, Alcam, Fam107b, Ywhah, Aldoc, Crhr1, Cd200, Rpl24, Cbln1, Itpr1, Nab2, Crym, Eps8, Gfap, Pcp4, Nptx1, Pvalb, Ltbp2, Calb1, Basp1, Cdkn1c, Atp2a3, Col18a1, Fgf7, Nsg1,
Penk, Prkcg, C1qa, Homer3, Zdhhc14, Tyrobp, Ccnd1, Eomes, Inpp5a, Wtap, Idi1-ps1, Rgs8, Ptprm, Tmem119, Lgals3, Igfbp5, Ccdc28b, Slc1a6, Casp3, Atp2a2, Cbx4

Study: GSE3248
